# BRD-K93788137_PF-431396_SKBR3_3_h_3.33_um

Organism: Homo sapiens
Source: Harmonizome dataset LINCS L1000 CMAP Signatures of Differentially Expressed Genes for Small Molecules
Set type: small molecule perturbation
Association: gene-small molecule associations by differential expression of gene following small molecule perturbation
Measurement: gene expression by L1000 assay

Increased expression (74):
TIPARP, SCNN1A, PDZK1, GSTT1, SNAP25, UGCG, MAOB, RBP4, BBX, SLC39A14, DLC1, PRAME, CYTL1, NPR3, KDM5D, DNAJB1, SYT1, NPTX2, FLRT3, SST, ATF3, 1060P11.3, ME2, IL17RB, AK4,
EGR3, GNAI1, CYB5A, ATP1B1, FABP4, KLF10, SLC27A2, SOX4, NFIL3, IFIT1, ENO1, COL11A1, MATN2, KLF2, JUN, EGR1, ID4, MEF2C, BEX1, GPM6B, KRT5, RHOB, HAPLN1, SEZ6L2, GSTM3,
HLA-DMA, HS3ST1, MSRA, IFI27, SERPINA1, SERPINE2, CXCL14, GSTA1, ISG15, NFKBIA, APOD, TENT5A, PLP1, ALDH1A1, PROM1, RGS4, PPP1R3C, PRUNE2, AKAP12, AP2B1, RPS4Y1, CERS6, KCNJ16, ENC1

Decreased expression (50):
CCL5, C1orf54, KIAA0485, COL6A3, YKT6, SOX11, SOD2, IGHM, CYB561, C2CD5, VEGFC, DKK3, FAP, MNDA, XIST, TNFAIP2, CEMIP, TBC1D31, SLC24A3, HNMT, AGTR1, COL1A2, IGL, ZMIZ1, IDH2,
KYNU, SYNJ2, IFI16, COL3A1, ATP8B1, CCNF, CHI3L1, LY96, RIN2, S100A9, NCOA3, EVI2A, ZNF451, PBX1, PDLIM5, GABRE, RARRES1, TMSB15A, ZNF160, GPATCH8, IL1RN, AURKA, LOC100272216, CRK, CXCL9
